Gene set: noretynodrel-1818
Species: Homo sapiens
Database: Enrichr library Old CMAP
Set type: genes differentially expressed after treatment with a drug or compound
Resource: http://www.broadinstitute.org/cmap/

Up-regulated or higher (100):
- ABCA7 (ATP binding cassette subfamily A member 7)
- ABL2 (ABL proto-oncogene 2, non-receptor tyrosine kinase)
- ACYP1 (acylphosphatase 1)
- AGFG2 (ArfGAP with FG repeats 2)
- AP1S1 (adaptor related protein complex 1 subunit sigma 1)
- APC (APC regulator of Wnt signaling pathway)
- ATXN2L (ataxin 2 like)
- B3GALNT1 (beta-1,3-N-acetylgalactosaminyltransferase 1 (Globoside blood group))
- BMP1 (bone morphogenetic protein 1)
- CA12 (carbonic anhydrase 12)
- CBR4 (carbonyl reductase 4)
- CCN3 (cellular communication network factor 3)
- CCNA1 (cyclin A1)
- CD58 (CD58 molecule)
- CDC25C (cell division cycle 25C)
- CDC73 (cell division cycle 73)
- CDKN1C (cyclin dependent kinase inhibitor 1C)
- CDV3 (CDV3 homolog)
- CENPO (centromere protein O)
- CEP290 (centrosomal protein 290)
- CITED2 (Cbp/p300 interacting transactivator with ED-rich tail 2)
- COX11 (cytochrome c oxidase copper chaperone COX11)
- CPD (carboxypeptidase D)
- CPT2 (carnitine palmitoyltransferase 2)
- CSGALNACT1 (chondroitin sulfate N-acetylgalactosaminyltransferase 1)
- CYP1A2 (cytochrome P450 family 1 subfamily A member 2)
- DAZAP2 (DAZ associated protein 2)
- DENND2A (DENN domain containing 2A)
- DEPDC5 (DEP domain containing 5, GATOR1 subcomplex subunit)
- DLGAP4 (DLG associated protein 4)
- DLL3 (delta like canonical Notch ligand 3)
- EGR1 (early growth response 1)
- ELK1 (ETS transcription factor ELK1)
- FSCN1 (fascin actin-bundling protein 1)
- FXR2 (FMR1 autosomal homolog 2)
- GGT1 (gamma-glutamyltransferase 1)
- GPR137 (G protein-coupled receptor 137)
- H3C8 (H3 clustered histone 8)
- HERC3 (HECT and RLD domain containing E3 ubiquitin protein ligase 3)
- HLA-DMA (major histocompatibility complex, class II, DM alpha)
- HMOX1 (heme oxygenase 1)
- HOXC13 (homeobox C13)
- IGF1R (insulin like growth factor 1 receptor)
- IL13RA1 (interleukin 13 receptor subunit alpha 1)
- ISG20 (interferon stimulated exonuclease gene 20)
- KCNAB2 (potassium voltage-gated channel subfamily A regulatory beta subunit 2)
- KIAA0485
- KRT86 (keratin 86)
- LHPP (phospholysine phosphohistidine inorganic pyrophosphate phosphatase)
- LMNA (lamin A/C)
- LMNB1 (lamin B1)
- LOC644450
- LRRC1 (leucine rich repeat containing 1)
- LRRC37A3 (leucine rich repeat containing 37 member A3)
- MAGEF1 (MAGE family member F1)
- NAAA (N-acylethanolamine acid amidase)
- NAGPA (N-acetylglucosamine-1-phosphodiester alpha-N-acetylglucosaminidase)
- NF2 (NF2, moesin-ezrin-radixin like (MERLIN) tumor suppressor)
- NR2C1 (nuclear receptor subfamily 2 group C member 1)
- ORAI2 (ORAI calcium release-activated calcium modulator 2)
- PAFAH2 (platelet activating factor acetylhydrolase 2)
- PCBP2 (poly(rC) binding protein 2)
- PIAS1 (protein inhibitor of activated STAT 1)
- PID1 (phosphotyrosine interaction domain containing 1)
- PKMYT1 (protein kinase, membrane associated tyrosine/threonine 1)
- PLA2G7 (phospholipase A2 group VII)
- PODXL2 (podocalyxin like 2)
- PPP3R1 (protein phosphatase 3 regulatory subunit B, alpha)
- PTCRA (pre T cell antigen receptor alpha)
- PTGES2 (prostaglandin E synthase 2)
- PTPRR (protein tyrosine phosphatase receptor type R)
- PVR (PVR cell adhesion molecule)
- QTMAN (queuosine-tRNA mannosyltransferase)
- RNFT1 (ring finger protein, transmembrane 1)
- SART3 (spliceosome associated factor 3, U4/U6 recycling protein)
- SCAF4 (SR-related CTD associated factor 4)
- SCD5 (stearoyl-CoA desaturase 5)
- SERBP1 (SERPINE1 mRNA binding protein 1)
- SETD6 (SET domain containing 6, protein lysine methyltransferase)
- SGCB (sarcoglycan beta)
- SGPP1 (sphingosine-1-phosphate phosphatase 1)
- SLC16A5 (solute carrier family 16 member 5)
- SLC48A1 (solute carrier family 48 member 1)
- SMAD5 (SMAD family member 5)
- SMG5 (SMG5 nonsense mediated mRNA decay factor)
- SPTLC3 (serine palmitoyltransferase long chain base subunit 3)
- STC1 (stanniocalcin 1)
- SULT1A2 (sulfotransferase family 1A member 2)
- SYNJ2 (synaptojanin 2)
- TBC1D9B (TBC1 domain family member 9B)
- TFPI (tissue factor pathway inhibitor)
- TPST2 (tyrosylprotein sulfotransferase 2)
- TTC38 (tetratricopeptide repeat domain 38)
- UTRN (utrophin)
- ZFYVE16 (zinc finger FYVE-type containing 16)
- ZMYM6 (zinc finger MYM-type containing 6)
- ZNF467 (zinc finger protein 467)
- ZNF609 (zinc finger protein 609)
- ZNF778 (zinc finger protein 778)
- ZYX (zyxin)

Down-regulated or lower (100):
ACSL4, ACTG2, AEN, AGPAT3, ALG12, ALPK1, APBB1, ASB6, B4GALT2, BICRA, C1R, CASZ1, CEP83, CHKB, CLIP2, CMKLR2, CUL9, CYB5R1, DCLRE1A, DDX31, DENND2B, DHRS7B, DHX35, DPF2, DPM3,
EDN1, EEF2KMT, EIF4ENIF1, ERAP2, FKBP10, FUBP3, FUZ, GARRE1, GBX2, GIT1, GPALPP1, GPATCH2, GUCY1A1, HMBOX1, HOXC10, IL32, IL4R, IRAK4, IRF1, ISYNA1, JADE3, KBTBD11, KCTD2, L2HGDH, LOC171220,
MAP3K20, MX1, NAV2, NHEJ1, NKRF, NME6, NPM3, NUP62CL, OVGP1, PACSIN3, PARP16, PDHX, PEMT, PMPCA, PPCDC, PRKRIP1, PRKX, PTTG3P, PUS7L, RAC3, RCBTB2, REXO4, RHOC, RPS6KB2, RUSC2,
SCARA3, SELENOP, SIGLEC15, SLC1A3, SLC29A2, SMARCAL1, SMG1, SNHG3, SPSB1, STK39, TMEM242, TNNI3, TOM1, TOR3A, TRABD, UNC119, USB1, XPC, ZC3H12A, ZC3H3, ZNF629, ZNF654, ZNF747, ZNF862, ZSCAN16
